Organism: Mus musculus
Source: LncRNA2Target, expression changes after lncRNA knockdown or overexpression

Genes that go up (339):
1600014C23Rik, 1700001L05Rik, 1700031C06Rik, 1700096K18Rik, 2410137M14Rik, 3000002C10Rik, A2m, Aars2, Ablim2, Aco2, Acp6, Acss1, Actr3b, Adap2, Adgre5, Afg1l, Afg3l2, Afmid, Ahi1, Aipl1, Akap1, Alg11, Anapc7, Ankmy2, Ap3b2,
Apobec3, Arf1, Arid5a, Armc9, Arsg, As3mt, Ascc1, Ash2l, Asrgl1, Atg10, Atp1a2, Atp1a3, Atp6v1e1, Aurkc, B230311B06Rik, Bbs2, BC034090, BC048679, BC055324, Bfar, Bmp6, Bnip1, Brd8, Brpf3, C2cd4b,
Camk2n1, Cars1, Catsperz, Cbfa2t2, Cc2d2a, Ccdc77, Ccm2, Ccpg1, Cct7, Cd247, Cda, Cdc25c, Cdk20, Cdk5rap1, Cdk5rap3, Cdkn2d, Cds1, Cdyl2, Cenpo, Cep78, Cerk, Cfap119, Cfap126, Cfap263, Chd1l,
Cidea, Ckb, Clec11a, Cnnm2, Cnp, Coa8, Cog4, Col13a1, Coq5, Coq9, Cpeb1, Cpn1, Cpsf4l, Cpt1a, Creb3l3, Crnde, Crtac1, Crybb3, Cryl1, Cryzl1, Csad, Cspg5, Dand5, Dazl, Ddit3,
Dennd2c, Dennd6b, Dhtkd1, Dmap1, Dmbx1, Dmrt1, Dmrtc2, Dnah2, Dnaja3, Dock6, Drc3, Drc8, Dync2i2, Edil3, Edrf1, Efhd1, Egln1, Eif3k, Elac1, Eno2, Enpp4, Entpd5, Ero1a, Ero1b, Etfrf1,
F2, Fam219a, Fam234b, Fam81a, Fars2, Fbln7, Fbxo15, Fcsk, Fez2, Fgf11, Fhip2a, Ficd, Gabarapl1, Galnt6, Ganab, Ganc, Gapdh, Gdpd1, Glb1, Glb1l2, Gm128, Gm1943, Gm7789, Gm8579, Gnpda1,
Gnptg, Gpsm2, Gpx4, Grhpr, Grik4, Grpel1, Gstz1, Gtf2a1l, Gusb, Gzf1, Habp4, Hadh, Hnf1a, Hs1bp3, Hsd17b1, Hsdl1, Icam1, Idh3b, Idua, Ifi30, Ift88, Igfals, Igsf21, Iho1, Impa2,
Inpp5d, Ints4, Itga11, Jak3, Jmjd6, Jsrp1, Kank3, Kcnj12, Kdm4b, Kdm7a, Klhdc7a, Lag3, Lcorl, Lima1, Lonp1, Lpin2, Lrp6, Lrrc15, Lrrc2, Lrrc75a, Lrriq4, Mageb4, Man1b1, Map2k6, Mapt,
Mas1, Matcap1, Mcm10, Med20, Mei1, Meiob, Mettl2, Mettl3, Mkrn2, Mlh1, Mlh3, Mmp11, Mok, Morn1, Mrps5, Mrrf, Msra, Mybpc3, N4bp3, Ndufs2, Nek8, Neurl1a, Nfx1, Nfya, Noc2l,
Notch4, Nsg2, Nudt16, Nudt17, Nup188, Nupr1, Odad3, Ogfod2, Osbpl1a, Padi2, Padi6, Parp1, Parp2, Pebp1, Phf7, Pip4p1, Pkm, Plekha7, Plpp6, Plrg1, Plxdc1, Pnkp, Polr1c, Pomk, Prmt8,
Prps1, Ptgr2, Pxt1, Qrsl1, Rab39a, Rab3d, Ralgps2, Rasa3, Rasgrp1, Rbbp5, Rcc1l, Reg2, Rflnb, Rhbdd1, Rnf114, Rnf157, Rnf32, Rnf34, Rpap1, Rps6kl1, Scarb2, Scrn3, Sdf4, Sdha, Septin1,
Septin3, Sf3b2, Sgta, Shisa8, Shmt2, Shpk, Sirt5, Skap2, Slc11a1, Slc25a33, Slx1b, Snta1, Spats1, Spic, Spire2, Spn, Sqstm1, Srbd1, St6galnac6, Stac2, Suclg2, Syce1, Syngr1, Tars3, Tbc1d22a,
Tbl2, Tcea2, Tcl1, Tcp11, Tescl, Tesmin, Tex14, Thada, Tle6, Tm7sf3, Tmco4, Tmem229b, Tmem268, Tmt1a, Tom1, Tpi1, Trap1, Trim13, Trim63, Ttc27, Tuba3a, Tyk2, Ubxn11, Uchl1, Unc119b,
Use1, Uvrag, Vat1, Vax2, Wdfy1, Wdr25, Wdr31, Xpnpep1, Xrcc6, Zap70, Zfp629, Zfp748, Zfyve28, Zmynd10

Genes that go down (116):
- Luzp1 (leucine zipper protein 1)
- 1700052K11Rik (RIKEN cDNA 1700052K11 gene)
- Il33 (interleukin 33)
- Tmem127 (transmembrane protein 127)
- Xxylt1 (xyloside xylosyltransferase 1)
- Ppp4r1 (protein phosphatase 4, regulatory subunit 1)
- Rtf1 (RTF1, Paf1/RNA polymerase II complex component)
- Septin8 (septin 8)
- Camk2g (calcium/calmodulin-dependent protein kinase II gamma)
- Slc25a24 (solute carrier family 25 (mitochondrial carrier, phosphate carrier), member 24)
- Masp1 (MBL associated serine protease 1)
- St3gal1 (ST3 beta-galactoside alpha-2,3-sialyltransferase 1)
- Cav2 (caveolin 2)
- Nudt11 (nudix hydrolase 11)
- Snx17 (sorting nexin 17)
- Maf1 (MAF1 homolog, negative regulator of RNA polymerase III)
- Fbxo42 (F-box protein 42)
- Lysmd2 (LysM, putative peptidoglycan-binding, domain containing 2)
- Wls (wntless WNT ligand secretion mediator)
- L2hgdh (L-2-hydroxyglutarate dehydrogenase)
- Pafah1b2 (platelet-activating factor acetylhydrolase, isoform 1b, subunit 2)
- Myadm (myeloid-associated differentiation marker)
- Krtcap2 (keratinocyte associated protein 2)
- Reep5 (receptor accessory protein 5)
- Atp5mc3 (ATP synthase membrane subunit c locus 3)
- Hopx (HOP homeobox)
- Rspo2 (R-spondin 2)
- Ahnak (AHNAK nucleoprotein)
- Crybg3 (beta-gamma crystallin domain containing 3)
- Pip4k2b (phosphatidylinositol-5-phosphate 4-kinase, type II, beta)
- Gas2l1 (growth arrest-specific 2 like 1)
- Esrra (estrogen related receptor, alpha)
- Dglucy (D-glutamate cyclase)
- Ube2e1 (ubiquitin-conjugating enzyme E2E 1)
- Rap1b (RAS related protein 1b)
- Kti12 (KTI12 homolog, chromatin associated)
- S100a10 (S100 calcium binding protein A10 (calpactin))
- Pou3f1 (POU domain, class 3, transcription factor 1)
- Osbpl5 (oxysterol binding protein-like 5)
- Rrn3 (RRN3 RNA polymerase I transcription factor homolog (yeast))
- Selenoi (selenoprotein I)
- Fndc4 (fibronectin type III domain containing 4)
- Gng11 (guanine nucleotide binding protein (G protein), gamma 11)
- Socs6 (suppressor of cytokine signaling 6)
- Mpi (mannose phosphate isomerase)
- Lgals3bp (lectin, galactoside-binding, soluble, 3 binding protein)
- Ccl2 (C-C motif chemokine ligand 2)
- Cdk14 (cyclin dependent kinase 14)
- Cacfd1 (calcium channel flower domain containing 1)
- Tmed3 (transmembrane p24 trafficking protein 3)
- Gpm6b (glycoprotein m6b)
- Arhgef5 (Rho guanine nucleotide exchange factor 5)
- F3 (coagulation factor III, tissue factor)
- Zyx (zyxin)
- Axl (AXL receptor tyrosine kinase)
- Lrrc28 (leucine rich repeat containing 28)
- Hnrnpa1 (heterogeneous nuclear ribonucleoprotein A1)
- Cdk18 (cyclin dependent kinase 18)
- Tmem200a (transmembrane protein 200A)
- Sack1h (scaffolding CK1 anchoring protein H)
- Amot (angiomotin)
- Tcf7l1 (transcription factor 7 like 1 (T cell specific, HMG box))
- Khdrbs1 (KH domain containing, RNA binding, signal transduction associated 1)
- Pid1 (phosphotyrosine interaction domain containing 1)
- Arhgap35 (Rho GTPase activating protein 35)
- Abcg2 (ATP binding cassette subfamily G member 2 (Junior blood group))
- Psors1c2 (psoriasis susceptibility 1 candidate 2 (human))
- Ca2 (carbonic anhydrase 2)
- Map3k3 (mitogen-activated protein kinase kinase kinase 3)
- Asb13 (ankyrin repeat and SOCS box-containing 13)
- Nt5dc3 (5'-nucleotidase domain containing 3)
- Agpat1 (1-acylglycerol-3-phosphate O-acyltransferase 1)
- Fhip2b (FHF complex subunit HOOK interacting protein 2B)
- Farp1 (FERM, ARH/RhoGEF and pleckstrin domain protein 1)
- Eif4g3 (eukaryotic translation initiation factor 4 gamma, 3)
- Tgm1 (transglutaminase 1, K polypeptide)
- 2900026A02Rik (RIKEN cDNA 2900026A02 gene)
- Txndc11 (thioredoxin domain containing 11)
- Ccl7 (C-C motif chemokine ligand 7)
- Fosl2 (fos-like antigen 2)
- Trp53inp2 (transformation related protein 53 inducible nuclear protein 2)
- Cd44 (CD44 antigen)
- Slc35e3 (solute carrier family 35, member E3)
- Col8a1 (collagen, type VIII, alpha 1)
- Colec12 (collectin sub-family member 12)
- Greb1l (growth regulation by estrogen in breast cancer-like)
- Arhgef17 (Rho guanine nucleotide exchange factor 17)
- Ifi204 (interferon activated gene 204)
- Dcun1d5 (defective in cullin neddylation 1 domain containing 5)
- Cavin2 (caveolae associated 2)
- Lama4 (laminin, alpha 4)
- Gpc4 (glypican 4)
- Uso1 (USO1 vesicle docking factor)
- Dnttip1 (deoxynucleotidyltransferase, terminal, interacting protein 1)
- Hnrnpa1l2-ps2 (heterogeneous nuclear ribonucleoprotein A1-like 2, pseudogene 2)
- Eef1g (eukaryotic translation elongation factor 1 gamma)
- Lbh (limb-bud and heart)
- Slc30a4 (solute carrier family 30 (zinc transporter), member 4)
- Klhdc8a (kelch domain containing 8A)
- Cyp7b1 (cytochrome P450, family 7, subfamily b, polypeptide 1)
- Zfp282 (zinc finger protein 282)
- Spin2c (spindlin family, member 2C)
- Spata13 (spermatogenesis associated 13)
- Nop56 (NOP56 ribonucleoprotein)
- Adam8 (a disintegrin and metallopeptidase domain 8)
- Cdh13 (cadherin 13)
- Bcat2 (branched chain aminotransferase 2, mitochondrial)
- Lsr (lipolysis stimulated lipoprotein receptor)
- Maip1 (matrix AAA peptidase interacting protein 1)
- Slc75a1 (solute carrier family 75 member 1)
- Nab1 (Ngfi-A binding protein 1)
- Slitrk6 (SLIT and NTRK-like family, member 6)
- Impdh2 (inosine monophosphate dehydrogenase 2)
- Tmem185a (transmembrane protein 185A)
- Prrg2 (proline-rich Gla (G-carboxyglutamic acid) polypeptide 2)
- Xpo7 (exportin 7)

Experiment: linc1450 experiment 112
